Meloxicam_A-172
Homo sapiens, Harmonizome dataset Tahoe Therapeutics Tahoe 100M Perturbation Atlas

Meloxicam perturbation in A-172 cell line (Tahoe Therapeutics)

Set type: drug perturbation
Association: gene-drug perturbation associations by differential expression of gene following drug perturbation
Measurement: gene expression by RNA-seq

Increased expression (100):
HSP90AB1, COL1A2, COL3A1, FBN1, SEPTIN9, DCBLD2, TXNIP, NUCKS1, TNIP1, B2M, SOD2, ERRFI1, MYH9, ARRDC3, MYADM, EIF2AK2, STC1, PLAT, MT1X, SFTPA2, SCD, SPTBN1, APP, EEF2, GLIS3,
IGFN1, CLU, PSD3, NFE2L1, TMSB4X, GSE1, LOX, LAMB1, RAB10, EIF1, SLC22A23, TNFAIP2, ARL6IP1, MDM2, CALM1, CSDE1, RSAD2, THBS2, TPM3, TOP2A, DPYSL3, CNBP, SDC4, ATP1B1, FAT1,
TAGLN2, DDX5, ASH1L, ABTB3, HLA-A, NAP1L1, YWHAG, HMGB2, CTSB, PFKP, PLEC, COL5A2, NAMPT, CD99, BBS9, NEFL, IGF2R, UBC, VPS13C, CDC42BPA, NFKBIZ, RBM25, HDLBP, SMAD3, HNRNPH1,
LDLRAD4, CD44, PRAG1, FCHSD2, TRIM22, SVIL, ATP13A3, DPYSL2, AFAP1, ITGB1, HLA-E, CENPF, PARP14, GPC6, DENND2B, SET, SMARCC1, BPTF, IPO7, S100A4, KLF7, CCL2, MAP1B, BSG, PITPNC1

Decreased expression (100):
- TMSB10 (thymosin beta 10)
- HSPA5 (heat shock protein family A (Hsp70) member 5)
- TRIO (trio Rho guanine nucleotide exchange factor)
- CDH13 (cadherin 13)
- ADAMTS6 (ADAM metallopeptidase with thrombospondin type 1 motif 6)
- GAPDH (glyceraldehyde-3-phosphate dehydrogenase)
- KCNQ5 (potassium voltage-gated channel subfamily Q member 5)
- S100A10 (S100 calcium binding protein A10)
- SLC39A11 (solute carrier family 39 member 11)
- CSTB (cystatin B)
- ZFP36L1 (ZFP36 like 1 zinc finger CCCH-type)
- PODXL (podocalyxin like)
- ZC3HAV1 (zinc finger CCCH-type containing, antiviral 1)
- ABCA1 (ATP binding cassette subfamily A member 1)
- VIM (vimentin)
- NDRG1 (N-myc downstream regulated 1)
- COL8A1 (collagen type VIII alpha 1 chain)
- AKAP12 (A-kinase anchoring protein 12)
- DIRAS3 (DIRAS family GTPase 3)
- SQSTM1 (sequestosome 1)
- DST (dystonin)
- NAV1 (neuron navigator 1)
- GBE1 (1,4-alpha-glucan branching enzyme 1)
- HSP90B1 (heat shock protein 90 beta family member 1)
- DCLK2 (doublecortin like kinase 2)
- MAP4K4 (mitogen-activated protein kinase kinase kinase kinase 4)
- SERPINE1 (serpin family E member 1)
- MSI2 (musashi RNA binding protein 2)
- AUTS2 (activator of transcription and developmental regulator AUTS2)
- HILPDA (hypoxia inducible lipid droplet associated)
- EGFR (epidermal growth factor receptor)
- IFIT2 (interferon induced protein with tetratricopeptide repeats 2)
- ABL2 (ABL proto-oncogene 2, non-receptor tyrosine kinase)
- GNB1 (G protein subunit beta 1)
- RABGEF1 (RAB guanine nucleotide exchange factor 1)
- ARID4B (AT-rich interaction domain 4B)
- RPS6KA2 (ribosomal protein S6 kinase A2)
- IFIT3 (interferon induced protein with tetratricopeptide repeats 3)
- RPL35A (ribosomal protein L35a)
- ABI3BP (ABI family member 3 binding protein)
- PTMA (prothymosin alpha)
- ANXA2 (annexin A2)
- SPAG9 (sperm associated antigen 9)
- VCL (vinculin)
- WSB1 (WD repeat and SOCS box containing 1)
- IL1RAPL1 (interleukin 1 receptor accessory protein like 1)
- FBXO11 (F-box protein 11)
- ANKRD11 (ankyrin repeat domain 11)
- IGFBP3 (insulin like growth factor binding protein 3)
- AFF4 (ALF transcription elongation factor 4)
- FTL (ferritin light chain)
- RPLP1 (ribosomal protein lateral stalk subunit P1)
- TPT1 (tumor protein, translationally-controlled 1)
- SIPA1L3 (signal induced proliferation associated 1 like 3)
- ISG15 (ISG15 ubiquitin like modifier)
- SEMA5A (semaphorin 5A)
- SP100 (SP100 nuclear body protein)
- RPL37A (ribosomal protein L37a)
- RFX2 (regulatory factor X2)
- FN1 (fibronectin 1)
- PBX3 (PBX homeobox 3)
- RPLP2 (ribosomal protein lateral stalk subunit P2)
- CUX1 (cut like homeobox 1)
- HS3ST3A1 (heparan sulfate-glucosamine 3-sulfotransferase 3A1)
- CANX (calnexin)
- ARIH1 (ariadne RBR E3 ubiquitin protein ligase 1)
- PRKAG2 (protein kinase AMP-activated non-catalytic subunit gamma 2)
- ADM (adrenomedullin)
- CYTH3 (cytohesin 3)
- GOLGA4 (golgin A4)
- GOLGB1 (golgin B1)
- TIMP2 (TIMP metallopeptidase inhibitor 2)
- IGF2BP2 (insulin like growth factor 2 mRNA binding protein 2)
- FAM107B (family with sequence similarity 107 member B)
- SORBS2 (sorbin and SH3 domain containing 2)
- SEC61G (SEC61 translocon subunit gamma)
- COL5A1 (collagen type V alpha 1 chain)
- RASAL2 (RAS protein activator like 2)
- ANKUB1 (ankyrin repeat and ubiquitin domain containing 1)
- ENO2 (enolase 2)
- TSC22D2 (TSC22 domain family member 2)
- ULK1 (unc-51 like autophagy activating kinase 1)
- CD109 (CD109 molecule)
- SPDYA (speedy/RINGO cell cycle regulator family member A)
- ATXN1 (ataxin 1)
- HELZ (helicase with zinc finger)
- RPL36 (ribosomal protein L36)
- MBNL1 (muscleblind like splicing regulator 1)
- FNDC3A (fibronectin type III domain containing 3A)
- PGK1 (phosphoglycerate kinase 1)
- SH3RF1 (SH3 domain containing ring finger 1)
- FNIP1 (folliculin interacting protein 1)
- KCNMA1 (potassium calcium-activated channel subfamily M alpha 1)
- IFITM3 (interferon induced transmembrane protein 3)
- NAV2 (neuron navigator 2)
- BHLHE40 (basic helix-loop-helix family member e40)
- RPL28 (ribosomal protein L28)
- SLC8A1 (solute carrier family 8 member A1)
- RUNX1 (RUNX family transcription factor 1)
- COPA (coat protein complex I subunit alpha)
